# Fumaric acid_HS-578T

Organism: Homo sapiens
Source: Harmonizome dataset Tahoe Therapeutics Tahoe 100M Perturbation Atlas
Set type: drug perturbation
Association: gene-drug perturbation associations by differential expression of gene following drug perturbation
Measurement: gene expression by RNA-seq

Fumaric acid perturbation in HS-578T cell line (Tahoe Therapeutics)

Increased expression (100):
COL6A3, MYH9, NDRG1, TRIO, VEGFA, IGFBP3, MT2A, PLEC, SPOCK1, SERPINE1, KCNMA1, EEF2, TNIP1, HIVEP2, UBR5, BHLHE40, NAV2, FLNA, ITGA5, SMAD3, COL5A1, APP, RPL3, CADM1, COL7A1,
MT1X, ZMIZ1, CAMTA1, MSN, ANKRD11, SHB, SRRM2, HLA-B, HNRNPA2B1, TNS1, MAP4K4, CABIN1, GRB10, SLC6A6, MYO9B, RUNX1, FMNL2, CSF1, PPP1R15A, HSPA8, MACF1, NFE2L1, HNRNPH1, HNRNPA1, ITPR3,
SPTBN1, NCOR2, HYOU1, ADM, MYO10, ARRDC3, SLC2A1, ESYT2, MED15, CNOT12, BRD2, AGAP1, ELL2, FNDC3B, MGAT5, FOSL1, CALR, SEPTIN9, HIPK2, AHDC1, ADAM17, PPP6R3, TRAM2, FLNB, DDIT4,
TMSB10, HLA-C, NUMA1, YBX1, TMSB4X, SUPT5H, YWHAG, LOC112694756, JARID2, PPP1R18, MTSS1, CTBP2, APOL2, PTTG1IP, YEATS2, SETD5, CCNY, CMIP, SDC4, BNIP3, FAM219A, PLAUR, MPRIP, AXL, RERE

Decreased expression (100):
- FN1 (fibronectin 1)
- GAPDH (glyceraldehyde-3-phosphate dehydrogenase)
- HSPA5 (heat shock protein family A (Hsp70) member 5)
- COL1A1 (collagen type I alpha 1 chain)
- CXCL8 (C-X-C motif chemokine ligand 8)
- VIM (vimentin)
- HSP90B1 (heat shock protein 90 beta family member 1)
- LOX (lysyl oxidase)
- NKAIN3 (sodium/potassium transporting ATPase interacting 3)
- CD44 (CD44 molecule (IN blood group))
- DPYD (dihydropyrimidine dehydrogenase)
- IER3 (immediate early response 3)
- COL1A2 (collagen type I alpha 2 chain)
- SPARC (secreted protein acidic and cysteine rich)
- HMGA2 (high mobility group AT-hook 2)
- ALCAM (activated leukocyte cell adhesion molecule)
- FBN1 (fibrillin 1)
- TFPI (tissue factor pathway inhibitor)
- PAPPA (pappalysin 1)
- CANX (calnexin)
- TRPS1 (transcriptional repressor GATA binding 1)
- COL3A1 (collagen type III alpha 1 chain)
- POSTN (periostin)
- LMAN1 (lectin, mannose binding 1)
- ITGA2 (integrin subunit alpha 2)
- PABPC1 (poly(A) binding protein cytoplasmic 1)
- CDH13 (cadherin 13)
- RAB2A (RAB2A, member RAS oncogene family)
- SEMA5A (semaphorin 5A)
- OSMR (oncostatin M receptor)
- TGFBI (transforming growth factor beta induced)
- NAMPT (nicotinamide phosphoribosyltransferase)
- TMEM158 (transmembrane protein 158)
- ENO1 (enolase 1)
- MBNL1 (muscleblind like splicing regulator 1)
- PSD3 (pleckstrin and Sec7 domain containing 3)
- GLIS3 (GLIS family zinc finger 3)
- SERPINE2 (serpin family E member 2)
- PARP14 (poly(ADP-ribose) polymerase family member 14)
- ZBTB20 (zinc finger and BTB domain containing 20)
- MAP4 (microtubule associated protein 4)
- ITGB1 (integrin subunit beta 1)
- PALLD (palladin, cytoskeletal associated protein)
- CNTN5 (contactin 5)
- ASPH (aspartate beta-hydroxylase)
- EDIL3 (EGF like and discoidin domains 3)
- TPT1 (tumor protein, translationally-controlled 1)
- TM4SF1 (transmembrane 4 L six family member 1)
- DSTN (destrin, actin depolymerizing factor)
- HYCC1 (hyccin PI4KA lipid kinase complex subunit 1)
- LTBP1 (latent transforming growth factor beta binding protein 1)
- ANXA2 (annexin A2)
- DCBLD2 (discoidin, CUB and LCCL domain containing 2)
- MTDH (metadherin)
- TAX1BP1 (Tax1 binding protein 1)
- SP100 (SP100 nuclear body protein)
- GBE1 (1,4-alpha-glucan branching enzyme 1)
- ICAM1 (intercellular adhesion molecule 1)
- GOLGA4 (golgin A4)
- CALD1 (caldesmon 1)
- HMGA1 (high mobility group AT-hook 1)
- VPS13B (vacuolar protein sorting 13 homolog B)
- THY1 (Thy-1 cell surface antigen)
- GNAS (GNAS complex locus)
- PLOD2 (procollagen-lysine,2-oxoglutarate 5-dioxygenase 2)
- RPS8 (ribosomal protein S8)
- EXT1 (exostosin glycosyltransferase 1)
- IFI16 (interferon gamma inducible protein 16)
- STC1 (stanniocalcin 1)
- SRGN (serglycin)
- GNB1 (G protein subunit beta 1)
- VCL (vinculin)
- PDLIM5 (PDZ and LIM domain 5)
- PDE3A (phosphodiesterase 3A)
- ARFGAP3 (ARF GTPase activating protein 3)
- ANKRD28 (ankyrin repeat domain 28)
- PDE4D (phosphodiesterase 4D)
- TMEM263 (transmembrane protein 263)
- NAP1L1 (nucleosome assembly protein 1 like 1)
- BBS9 (Bardet-Biedl syndrome 9)
- TRAM1 (translocation associated membrane protein 1)
- PDIA3 (protein disulfide isomerase family A member 3)
- NRP1 (neuropilin 1)
- BZW1 (basic leucine zipper and W2 domains 1)
- MAP1B (microtubule associated protein 1B)
- PTGS2 (prostaglandin-endoperoxide synthase 2)
- PLSCR1 (phospholipid scramblase 1)
- TAF1D (TATA-box binding protein associated factor, RNA polymerase I subunit D)
- CAV1 (caveolin 1)
- SLC7A2 (solute carrier family 7 member 2)
- PJA2 (praja ring finger ubiquitin ligase 2)
- FTH1 (ferritin heavy chain 1)
- ATM (ATM serine/threonine kinase)
- RPL8 (ribosomal protein L8)
- RPLP0 (ribosomal protein lateral stalk subunit P0)
- AP3B1 (adaptor related protein complex 3 subunit beta 1)
- SAMD9 (sterile alpha motif domain containing 9)
- RPS2 (ribosomal protein S2)
- IL6ST (interleukin 6 cytokine family signal transducer)
- ZFPM2 (zinc finger protein, FOG family member 2)
